CPC006 LOVO 6H-niclosamide-10.0
Homo sapiens, Enrichr library LINCS L1000 Chem Pert

Set type: genes differentially expressed after treatment with a drug or compound
Resource: https://clue.io/

Up-regulated or higher (127):
- ABCA1 (ATP binding cassette subfamily A member 1)
- ACO2 (aconitase 2)
- ACTG1 (actin gamma 1)
- ADCYAP1 (adenylate cyclase activating polypeptide 1)
- ADGRE5 (adhesion G protein-coupled receptor E5)
- ADH5 (alcohol dehydrogenase 5 (class III), chi polypeptide)
- ADRA2A (adrenoceptor alpha 2A)
- AGRN (agrin)
- AKIRIN2-AS1
- AKR1A1 (aldo-keto reductase family 1 member A1)
- AKR1C1 (aldo-keto reductase family 1 member C1)
- AMZ2 (archaelysin family metallopeptidase 2)
- ANKRD17 (ankyrin repeat domain 17)
- ANP32A (acidic nuclear phosphoprotein 32 family member A)
- AOX1 (aldehyde oxidase 1)
- AP3S2 (adaptor related protein complex 3 subunit sigma 2)
- ARHGAP32 (Rho GTPase activating protein 32)
- ARHGAP33 (Rho GTPase activating protein 33)
- ARID1A (AT-rich interaction domain 1A)
- ASPM (assembly factor for spindle microtubules)
- ASRGL1 (asparaginase and isoaspartyl peptidase 1)
- ATP11A (ATPase phospholipid transporting 11A)
- ATP2A3 (ATPase sarcoplasmic/endoplasmic reticulum Ca2+ transporting 3)
- ATP5F1D (ATP synthase F1 subunit delta)
- B9D2 (B9 domain containing 2)
- BABAM2 (BRISC and BRCA1 A complex member 2)
- BNC2 (basonuclin zinc finger protein 2)
- BTN3A2 (butyrophilin subfamily 3 member A2)
- C2CD5 (C2 calcium dependent domain containing 5)
- C2orf72 (chromosome 2 open reading frame 72)
- C5 (complement C5)
- CALU (calumenin)
- CARMIL1 (capping protein regulator and myosin 1 linker 1)
- CASKIN2 (CASK interacting protein 2)
- CASP10 (caspase 10)
- CASP6 (caspase 6)
- CBLL1 (Cbl proto-oncogene like 1)
- CCL25 (C-C motif chemokine ligand 25)
- CD244 (CD244 molecule)
- CD81 (CD81 molecule)
- CDC14A (cell division cycle 14A)
- CDH3 (cadherin 3)
- CDHR1 (cadherin related family member 1)
- CEP76 (centrosomal protein 76)
- CEP83 (centrosomal protein 83)
- CHN1 (chimerin 1)
- CHRNA9 (cholinergic receptor nicotinic alpha 9 subunit)
- CIB2 (calcium and integrin binding family member 2)
- CLDN7 (claudin 7)
- CLEC7A (C-type lectin domain containing 7A)
- CLN3 (CLN3 lysosomal/endosomal transmembrane protein, battenin)
- CNOT6 (CCR4-NOT transcription complex subunit 6)
- COQ8A (coenzyme Q8A)
- CRIPT (CXXC repeat containing interactor of PDZ3 domain)
- CRYGA (crystallin gamma A)
- CRYGB (crystallin gamma B)
- CRYGC (crystallin gamma C)
- CTDSPL (CTD small phosphatase like)
- DCAF10 (DDB1 and CUL4 associated factor 10)
- DCHS2 (dachsous cadherin-related 2)
- DCLK1 (doublecortin like kinase 1)
- DPF2 (double PHD fingers 2)
- DRD1 (dopamine receptor D1)
- DSG2 (desmoglein 2)
- EAF2 (ELL associated factor 2)
- EBNA1BP2 (EBNA1 binding protein 2)
- EFCAB11 (EF-hand calcium binding domain 11)
- EIF2B3 (eukaryotic translation initiation factor 2B subunit gamma)
- EP300 (EP300 lysine acetyltransferase)
- EPAS1 (endothelial PAS domain protein 1)
- EPOR (erythropoietin receptor)
- ERAP1 (endoplasmic reticulum aminopeptidase 1)
- ERLIN1 (ER lipid raft associated 1)
- F7 (coagulation factor VII)
- FBLN1 (fibulin 1)
- FBXL12 (F-box and leucine rich repeat protein 12)
- FMO2 (flavin containing dimethylaniline monoxygenase 2)
- FOXF1 (forkhead box F1)
- FOXRED2 (FAD dependent oxidoreductase domain containing 2)
- FPGS (folylpolyglutamate synthase)
- FRZB (frizzled related protein)
- FTSJ1 (FtsJ RNA 2'-O-methyltransferase 1)
- GAD2 (glutamate decarboxylase 2)
- GAR1 (GAR1 ribonucleoprotein)
- GHITM (growth hormone inducible transmembrane protein)
- GOLGA2 (golgin A2)
- GREM2 (gremlin 2, DAN family BMP antagonist)
- GRID2 (glutamate ionotropic receptor delta type subunit 2)
- GZMA (granzyme A)
- HADH (hydroxyacyl-CoA dehydrogenase)
- HEMK1 (HemK methyltransferase 1, mitochondrial release factors N(5)-glutamine)
- HNF4A (hepatocyte nuclear factor 4 alpha)
- HSD17B11 (hydroxysteroid 17-beta dehydrogenase 11)
- IFNA2 (interferon alpha 2)
- ISL1 (ISL LIM homeobox 1)
- JPT2 (Jupiter microtubule associated homolog 2)
- JUN (Jun proto-oncogene, AP-1 transcription factor subunit)
- KCNK1 (potassium two pore domain channel subfamily K member 1)
- KRT5 (keratin 5)
- MAIP1 (matrix AAA peptidase interacting protein 1)
- MNAT1 (MNAT1 component of CDK activating kinase)
- NIPSNAP1 (nipsnap homolog 1)
- NOS3 (nitric oxide synthase 3)
- NRP1 (neuropilin 1)
- PHKB (phosphorylase kinase regulatory subunit beta)
- PKP3 (plakophilin 3)
- POLD4 (DNA polymerase delta 4, accessory subunit)
- PPARG (peroxisome proliferator activated receptor gamma)
- PRKAG2 (protein kinase AMP-activated non-catalytic subunit gamma 2)
- PRKAR1A (protein kinase cAMP-dependent type I regulatory subunit alpha)
- PRKAR1B (protein kinase cAMP-dependent type I regulatory subunit beta)
- PTGDR (prostaglandin D2 receptor)
- PTK2B (protein tyrosine kinase 2 beta)
- PUDP (pseudouridine 5'-phosphatase)
- RAP1GAP (RAP1 GTPase activating protein)
- RBM15B (RNA binding motif protein 15B)
- RHOV (ras homolog family member V)
- SMIM8 (small integral membrane protein 8)
- SPACA9 (sperm acrosome associated 9)
- TCERG1 (transcription elongation regulator 1)
- TERF2IP (TERF2 interacting protein)
- TMEM97 (transmembrane protein 97)
- TRIM13 (tripartite motif containing 13)
- UBQLN2 (ubiquilin 2)
- WDR26 (WD repeat domain 26)
- ZNF862 (zinc finger protein 862)
- ZWILCH (zwilch kinetochore protein)

Down-regulated or lower (75):
ACAA2 ADD3 AGXT ALDH3B1 ALDH9A1 ALDOA APMAP ARHGAP26 ASAH1 BAG3 BBS4 BCLAF1 BGN CAPZB CD3E CD7 CD86 CD8A CDC14B CHRNA4 CLEC1B CLSTN1 CNPPD1 COPZ1 DCAF8
DDX19A ENPP1 FGF14 FLAD1 FLJ11292 GNAI3 GRIN1 HLA-DRA HMGCR HSPA13 HTR5A IGHM INO80B ITCH ITGA2B ITM2B KCND3 KCNJ12 KCNK7 KIF18B KLHL35 KPNA6 LAX1 LHCGR LHX2
LINC01565 MAP3K12 MLN NR0B1 NR0B2 NR4A3 OR7C1 OSBPL7 PAIP1 PAPPA2 PDE4DIP PIGB PMM2 PODNL1 PTPRA PYY RAB27A SGF29 SLC27A3 TFDP1 TICAM1 TMEM230 WASHC3 WSB1 ZNF10
